Gene list: CPC006 AGS 6H-chr 2797-80.0
Species: Homo sapiens
Database: Enrichr library LINCS L1000 Chem Pert
Set type: genes differentially expressed after treatment with a drug or compound
Resource: https://clue.io/

Up-regulated or higher (115):
AAK1, ABCC6, ABI2, ACD, ACSBG2, ACTB, ADAM23, ADGRE5, ADH5, APBA1, ARFGEF1, ARIH1, ASPN, ASRGL1, ASS1, ATG9A, ATP5PD, BCL2L14, C2CD5, CA14, CAB39, CALM1, CAPN10, CBLL1, CCHCR1,
CCL25, CDC14A, CDC42EP1, CDHR1, CEP76, CHRNA9, CNOT6, COQ8A, CREB1, CRIPT, CRISP1, CUL9, CYP51A1, DCAF10, DMWD, DNAI2, DNTTIP2, DRD2, DTL, DYNC2LI1, EAF2, EIF4B, ENTREP3, EPOR, ERBB3,
ERLIN1, FAM149B1, FBXO9, FERMT2, FOXF1, FOXRED2, GABPB1, GATA4, GRID2, GRIK1, HHLA1, HIGD2A, IGHM, IGKC, IL16, INTS9, INVS, KCND3, KIF15, KIF5C, KLF9, KPNB1, KRIT1, LDLRAP1, LSM14A,
MAIP1, MAP2K2, MARS1, MFNG, MSX1, NALF2, NBR1, NCR1, NCR3, NOC2L, NRXN3, NSDHL, OR7A5, PGGT1B, PKLR, PKP3, PPARG, PTGDR, PTK2B, PTPRF, RNF34, RPAP1, RRP8, SGF29, SLC27A3,
STX1A, TAOK2, TJAP1, TRAPPC3, TRIB3, VWA7, WASHC3, WASHC4, XK, ZNF365, ZNF839, ZNF93, ZNRF4, ZP2, ZRSR2

Down-regulated or lower (61):
AKR1C1 ALX3 CIB2 GPR88 MMP1 MOG CACNB2 CADM3 HHEX CTRB2 CDKN1A PSG6 OR10J1 PVR HSPA8 IKBKE DNAJC1 CADM4 GNA15 RFX5 LPGAT1 COMMD8 ATF7IP ALDOA GNB1L
ATRX ATP5MJ P2RY13 HCG4 STAMBP ATP12A CCND3 HLF COL8A1 DHRS2 PTPRK GNG11 EED NOP14-AS1 ALDH9A1 ATP2B4 NR2E3 CYP2A7 EVA1B BUB1 ALDH6A1 RPL3 GCAT HADHA IFT74
ING1 DDR1 ETS2 ACSL5 HLTF CASP10 HDGFL3 ARHGAP35 PPIL2 BEX4 ANPEP
